Mll-Af4 Binds Bcl-2 H3K27 GSE85988 1
Homo sapiens, Enrichr library RNAseq Automatic GEO Signatures Human

Study: GSE85988
Set type: genes differentially expressed between conditions of a GEO RNA-seq study

Up-regulated or higher (250):
IKZF2, PLEKHH3, CFAP47, OGG1, ARHGEF40, IGHA1, PTPRE, PDE7B, JMJD7-PLA2G4B, APOBR, EFNB2, ABLIM1, AGRN, PSMD14, ABTB3, PLEKHA2, BAIAP2L1, DTX4, QSOX1, LPXN, PLA2G15, SESN3, LONRF3, DYNC1I1, UFD1,
PLAA, FN1, NSFL1C, LAMA2, NECTIN1, FNBP1, ZNF318, WDR49, SAMD9L, TMEM119, ALDH5A1, TLR10, EGF, CACNB1, CYP1A1, SUSD3, UBR3, FMOD, TNFSF14, CTTN, NR4A3, PSMB1, CD180, NCKAP1L, GLUD1P3,
STS, ASAH1, ZNF395, ZBED2, RFC5, MAST3, RUNX3, ZNF652, PHACTR1, DACT1, SPTBN2, HSH2D, AK4, LDC1P, ERO1B, STK38, RRN3P3, IFI30, EHD1, NUCB2, ZBTB7B, MPEG1, ENPP2, CD86, GPAT3,
GM2A, JCHAIN, EPHA7, RGS7, SOCS1, SOD1P3, PLEKHG3, RP11-443P15.2, ATXN1, PDE4D, TARS3, DENND5B, MACO1, MS4A1, FMNL1, EGR1, VWA5B2, GRAP2, ZNF608, GPR183, TCTN1, HLA-DMB, BHLHE40, MSI2, PSMD11,
CYFIP1, PSMB2, IGFBP7, CLCF1, FCRLA, SCCPDH, NTN1, JADE2, KIF21A, CHST2, DGKI, BACH2, TENT5C, TP53I11, SNX9, ADAMTS18, CMAHP, CAMKK1, SRGN, SORBS2, PSMD6, PRDM11, SLA, AHNAK, ST6GAL1,
IQSEC1, GABARAPL1, LDLRAP1, VEZT, LIMCH1, CABLES1, RASGEF1B, NHS, CCNA1, SLC26A9, FAM219A, PSMD13, KDM3A, SGSH, EYA1, ITGB7, MBD4, DGKG, ADAM28, TLR4, TOM1, CXCR4, SEMA4D, DUSP8, C10orf71,
AK5, MYOM1, HTR2B, RAB11FIP4, PIP5K1B, ZDHHC14, NFE2, NELL1, PTPRK, LRP5L, RAPGEF3, FOS, CLMN, ELMO1, KIF28P, TNFRSF13C, AL034550.1, MAP1A, PIR, PHTF1, GBP2, VAT1L, C11orf21, HIPK2, TLR6,
MICAL2, YPEL2, AFF3, PSMC6, TRAFD1, MESP1, ANXA1, TSPAN18, KLHL24, SYTL3, LSP1, NLGN4X, PTPN22, IFT122, SSBP2, ARID3A, CORO2B, SLC2A11, COL8A1, TBC1D30, NR4A2, NIPAL3, SHANK2, HIP1R, CNR2,
CDS2, RGS1, IFI44, TLCD5, R3HCC1L, FAM167A, NCKAP5, GLDC, SH2B2, SNX29P2, PSMC2, AIFM2, ATP2B4, CTSD, RRN3P1, BMP2, VMP1, ANXA7, PLK2, BMF, DUSP8P5, TENM4, HEPHL1, TLR7, SNX29P1,
REEP3, LDLRAD4, FCRLB, CD96, SLC25A29, ELL3, EDARADD, ITGAE, SCML4, PLTP, ADAMTS10, KIF26B, GPRIN1, PRKX, TCP11L2, JAML, CD58, TRIB2, IL10RA, SPATA12, RGS4, CBFA2T3, PSMD1, LOXL4, RP11-589F5.4

Down-regulated or lower (250):
KCNK12, BCAT1, DUSP6, RP1-34B20.21, SARS1, HOXA4, MBNL1, ESPL1, HOXA6, TLE1, C21orf58, ITPRIPL1, RPSAP52, ULBP1, RASSF3, TICRR, H2AC20, PLXNC1, WEE1, KLF9, CDK6, CDCA4, BMP4, H3C3, RP11-361A21.3,
GREM1, CDK2AP2P2, MKI67, BHLHE41, RGMB, GAS1, H3C13, TFAMP2, GLI3, BEND4, PROM1, ENC1, CEBPB, GYPC, MEIS1, SACK1D, RPSAP50, SPTBN1, SLITRK4, DOCK4, RP11-262H14.5, PBX3, H4C11, KCTD12, HHEX,
CDKN2C, NR3C1, INKA1, SMC4, HOXA3, KLHL15, IRS1, PSAT1, APOLD1, TUBA8, H2BC8, SLC13A5, MAP3K5, CCNF, HIVEP2, FAM78A, H3C2, RP11-423H2.1, PAX5, ZEB2, PRSS12, DNMT3B, MED12L, PLXNA1, BMP2K,
KBTBD11, SOX7, H1-2, MEGF6, VAV3, LAMP5, ADGRL3, TRIM59, RIMS3, STIM2, ANXA2R, BMPR1A, ABHD15, H4C6, ITGB8, EGLN1, CSPG4, H3C15, H2AC11, TNRC18, FADS2, EIF4EBP1, ZCCHC2, SDC2, AC010970.2,
ARAP2, CPEB2, MGAT5, H3C7, ZFHX3, RAP2B, ASAP2, PCDHGC3, H2AC4, KLRC4, H2AX, MMP14, FERMT3, RAP1GAP2, TGFBR2, H4C8, GNAI1, TRPM2, NCK2, HOXA7, PHLPP1, IGFBP2, SMAD6, ASPM, MED13L,
CDKN1B, KIF21B, HOXA9, H2BC6, IRAK3, EYA4, IKZF1, LMO2, HMX3, PTPN13, CGAS, PELI1, PAX6, H3C11, H3C8, KIF20A, SNX10, HIPK3, HJURP, MEF2C, CLEC9A, FZD8, NCAPG, VCAN, PIK3C2B,
SPRY2, XBP1, H2AC12, ARHGEF6, SLC27A2, H3C1, H2BC11, FLT3, CCDC162P, JDP2, FBXO5, OTUD1, H2BC7, FJX1, H4C14, RP11-344L21.1, NUSAP1, PPP1R15B, PCDHGC5, SAP30, JMJD1C, HLX, FOSL2, C11orf87, H4C2,
FZD1, H4C5, BCL11A, NFKBIA, FRAT1, H4C9, TAPT1, GRPEL2, HSPG2, ITGA6, ARID2, SATB1, FUT4, HOXA10, KAZALD1, H1-3, SLC7A7, SPON2, ELF1, SIAH2, TSHZ1, VLDLR, PHGDH, PPP3CC, SUPT3H,
AURKB, H2BC15, TRHDE, H2BC3, ARPP21, ITGA2, H2AC15, DOCK10, SLAIN1, GRB10, CD164, TMEM221, MAP3K1, RNF220, H1-5, HOXA5, HMGA2, ARID1B, UGT3A2, PI16, TPX2, RUNX1, SFT2D3, CEP78, UBE2J1,
EFNB1, NFIL3, ERG, CLEC14A, CENPA, ANGPT1, APBB1IP, SLC1A5, KLRK1, LPAR1, FMNL2, H4C13, TWIST1, H4C4, IL21R, TOP2A, PLCH1, SERINC5, ARID5A, H4C3, PKDCC, TSC22D2, IRF2, GUCY1A1, H3C14
